# DYRK1A knockdown 96h A549

Organism: Homo sapiens
Source: Enrichr library L1000 Kinase and GPCR Perturbations
Set type: genes differentially expressed after knockdown, knockout, mutation or overexpression of the named gene
Resource: https://clue.io/

Up-regulated or higher (300):
CORO7, ARHGAP33, GPR176, TCP10L3, KATNIP, PKMYT1, LOC400084, ETV2, PRKACG, SMG6, GOLGA6A, RGS6, ADAM30, GUCA1B, ASIC4, MRM1, EEF1A1, ANKMY1, CEP250, CLDN17, CLTC, SHCBP1L, BRME1, FAM153A, RBM5,
OR10J1, TAF6L, SERGEF, KCNIP2, ZNF215, WRNIP1, RNF40, HCFC1, CADPS, SLC25A17, SLC18A3, RAD54L, TNKS, CRYGB, TMPRSS6, LINC00652, RPL3, DOK3, PPIL6, PON1, SLC4A3, IL9R, RPS15, VPS13B, DLGAP2,
CACNA1F, GBX1, MOGAT2, RAD54L2, SLC2A4, ARHGEF38, OR7E156P, HLA-DRB6, LOC257152, SCLY, MUS81, NCKIPSD, CPLX2, PDE7B, MOS, DTX3, MKRN3, MASP1, DVL2, COL11A2, ZNF16, CEACAM4, PPIA, GUCY2F, P2RX2,
KPNA6, SF3B4, DSCC1, SMIM2, URB1, GRIN2B, RAD51D, RPL30, TBX4, TAS2R3, RGS9, OR7C1, PDCD11, RPS24, ADAP1, C19orf73, CDC25A, SLIT1, MTOR, HYDIN, LOC100131532, MUC8, KCNQ2, WDR59, CLN6,
MASP2, ASB1, ASIC3, C1orf159, KRT81, DLG4, SAMD4B, H2BC13, HS3ST3B1, RGSL1, GRIA4, BTG4, GCKR, EPHA5, TMEM74B, FNDC8, CRYBB2P1, TSFM, OR7E24, TBC1D29P, PIN1P1, CHRNB3, NRL, INHBC, PGK2,
IGLV6-57, FRMD8, RPL9, SCIN, ECE2, MMACHC, TTC21B, GLI1, YWHAH-AS1, JAK3, LCAT, TAAR2, CFAP410, PES1, CIRBP, B3GNT4, NPFF, RPS18, GPC1, LAD1, CELF3, PRAMEF10, TRMT61A, DDX28, LRRC37BP1,
KCNA2, MAPK11, MIF, PSG3, IRGQ, RAB7A, RPL13, CRYAA, TCOF1, CDKL5, IVD, FKBP6, KIF24, SARDH, P2RY4, AVPR1B, GOLGA8G, TRPM8, ZNF384, RLBP1, GNAO1, CCDC9, DSCR4, BAP1, N4BP2L2-IT2,
FOXH1, TIMM8A, FSCN3, RPLP0, TEX13B, SLC39A9, ZNF473, SLC22A14, MC1R, SYT5, PSG11, NTSR2, F2RL3, GPR12, TFIP11, LOC441601, MTNR1B, RABEP2, RASGRP2, GRIN1, ATAD3A, ZNF696, NEU3, LRRC47, AUNIP,
TEX15, NPHP4, NOS1, SLC5A5, RPL7A, ATAT1, PSD, CCL13, ERCC2, SDK2, GNAT1, TP63, CYLC1, ZNF287, GIPR, POU6F1, OR3A1, FBXO22, RPS28, IFT38, MIER2, PDE1C, PRELP, HTR6, FLJ20712,
MAGEL2, ARMC9, KREMEN2, ACTL6B, DLC1, CAPN10, B4GALNT1, BCAN, FBXW10B, TSSK2, POP1, GPR31, ZNF460, RND2, KCNC4, MARS1, BMP3, HLA-DOA, INE1, CNOT9, RASA1, MAST2, CDH7, KRTAP5-9, PROZ,
PPP2CB, POU3F2, DCLK2, PRPS1L1, SAA4, TULP2, LRRN2, TPT1, RPS4X, PRDM11, CD22, MC3R, ZNF212, SLC9A5, GRM2, XRCC1, PEX5, CUZD1, BAIAP2, DPP6, FLJ11292, SH3BP1, H3C12, TP73, PSMF1,
FGF23, SSX7, CCDC57, RAB6B, MMP16, LINC01963, CABP2, BOK, ZNF154, SYT12, AP5Z1, ZNF280A, CRB1, RPS10, PVT1, IKZF2, EDIL3, CRYGA, APBB2, PAX3, SH2B1, DNAJA4, SLC19A4P, CRX, MED25

Down-regulated or lower (300):
ABCC8, ABHD8, ABO, ACBD4, ACKR2, ACOT9, ACVR1B, ADAM18, ADGRE3, ADORA1, AFF3, AKAP10, ALPI, ALX4, AMACR, AMELY, AMOT, ANGPTL7, ANK2, ANKRD40, ANKS1B, ANP32CP, ANXA2P1, AOC2, AP4S1,
APAF1, APBB1, APC, APOA4, ARFIP2, ARHGAP10, ARHGEF10, ARHGEF5, ARL3, ASB13, ASB7, ATF7IP, ATP11A, ATP2B3, ATP6V0A2, ATXN3, BAG4, BBS7, BCL2L10, BCL2L11, BLTP3B, BMP8B, BORA, BRDT, BTBD7,
C22orf31, CAMLG, CASZ1, CCAR2, CD300C, CD68, CDC40, CDK8, CERNA1, CHRNB4, CHST3, CIRSR, CLEC2D, CNGB3, COL4A3, CPNE3, CRHR2, CSNK1G1, CUL2, CYP2A7P1, DCAKD, DCUN1D2, DDO, DEFB126, DGCR6L,
DLX6, DMC1, DNAJC16, DNM1, DRD4, DTNB, DYNC2I1, EDRF1, EEF1AKMT2, EIF2AK3, ENTPD7, ESRRB, FAM149B1, FAM186A, FAM204A, FAM224A, FEM1B, FGF8, FLJ21369, FN3K, FOXD2, FOXP3, FUT4, FZD1, GAB1,
GAL3ST1, GCC2, GEMIN7, GGTLC1, GOLGA2P5, GPR32, GPR68, GPR75, GRK2, GRTP1, GUCY1A2, H2AC13, H2BC11, H3-4, H3C1, HCG4, HDGFL3, HEXIM1, HNMT, HOXA3, HOXB8, HOXB9, HS1BP3, HSDL2, HSF2BP,
HSPB1, HTR7, IBA57, IBTK, ID2B, IDI2-AS1, IFNA6, IL36RN, IL5RA, ILK, ING1, ING3, ITGB1, JPH2, KALRN, KAZALD1, KCNA4, KDELR2, KIR3DX1, KLF8, KLHL29, LCOR, LGALS14, LGSN, LILRA1,
LILRA3, LILRB4, LMX1B, LOC100288594, LOC202181, LOC220077, LOC57399, LOC80054, LRRC1, LRRC61, LRRC75B, LY6G6E, MAPK4, MECP2, MED18, MED7, MIA2, MINAR1, MMP27, MORF4L1, MRPS18C, MTERF1, MTRF1L, MZT2B, NACA2,
NAT8B, NHLH2, NKX6-1, NMUR1, NRDE2, NUDT21, NUMB, NUP54, NUS1P3, OBSCN, OR10H1, OR2B2, OR2H1, PCF11, PDE4D, PFKFB4, PGAM1, PHAF1, PHF3, PHKA2, PIAS1, PIBF1, PKD2L2, PLK4, PML,
POLG, POLL, PPFIA2, PPP2R3A, PPP4R2, PRDM16, PREX2, PRICKLE3, PRKD1, PRLR, PRM2, PSPN, PUS7L, RAB33B, RERGL, RET, RNF39, RPGRIP1L, RPL23, RPL31, RPS13, RPS29, RWDD1, SCAF11, SCAND2P,
SEC22A, SFI1, SH2D3C, SIRT5, SKP1, SLC15A1, SLC22A2, SLC24A1, SLC25A24, SLC2A9, SLC8A1, SLC9D1, SLCO1C1, SMAD6, SMS, SNN, SPATA1, SPINT3, SPTLC3, SSTR5, ST20, STK11, STK3, STX17, SUMO1,
SUPT20H, TAS2R7, TBX6, TCP10L, TECPR2, TEDAR, THNSL2, TLX1, TLX3, TNFRSF14, TNFSF12, TNNI3K, TRAK2, TRBV10-2, TRIM21, TRIM3, TRIM5, TRPC1, TSSK1B, TTC33, TTC38, TTTY2, TUBA3C, TUBA8, UBE2M,
UFL1, UGDH, USH1C, USP39, USP46, USP53, UTY, VPS53, WAPL, WFDC8, ZBED8, ZBTB43, ZBTB6, ZBTB7A, ZFHX2, ZIC4, ZMYM2, ZNF14, ZNF197, ZNF22, ZNF248, ZNF358, ZNF41, ZNF484, ZNF639
